RECQL4
Homo sapiens, Harmonizome dataset LINCS L1000 CMAP CRISPR Knockout Consensus Signatures

RecQ protein-like 4. The protein encoded by this gene is a DNA helicase that belongs to the RecQ helicase family. DNA helicases unwind double-stranded DNA into single-stranded DNAs and may modulate chromosome segregation. This gene is predominantly expressed in thymus and testis. Mutations in this gene are associated with Rothmund-Thomson, RAPADILINO and Baller-Gerold syndromes. [provided by RefSeq, Jan 2010] (NCBI Entrez Gene Database, 9401)

Link: https://ncbi.nlm.nih.gov/gene/9401
Set type: gene perturbation
Association: gene-gene associations by differential expression of gene A following perturbation of gene B
Measurement: gene expression by L1000 assay

Increased expression (250):
MAP7 RRAGA SSBP2 KDM5D TCTA BHLHE41 RHOBTB3 TIMP3 EIF1AY PLA2G2A BTBD3 FIS1 DCLK1 LIMCH1 PAN2 SFRP4 PMP22 RPS4Y1 PON3 EGR2 AEBP1 EPB41L4B GUCY1A1 CADM1 AUTS2
EPB41L3 DNAJC12 EPCAM PLCB4 TSC22D1 LUM MB IGFBP6 PBX3 COL4A3 SERPING1 ACTA1 ESRP1 OLFML2A APLP2 AGAP1 GNAS PLPP3 MYO5C MXRA5 SOX11 LMO3 ENPP1 ANOS1 AZGP1
TENT5A WWC3 NEFH COL15A1 ADH1B PTGER4 CPB1 PDZRN3 SNHG14 PCSK1 TENT4A TBX3 TSPAN13 KRT19 RCAN2 AGR2 GRIA2 KCNS3 NLGN4X KCNN2 LPCAT1 FOCAD STK26 KIAA0930 MLLT3
CTSK HSPB8 CPE SLC26A2 CXCL9 COL14A1 SELENOP KLHL41 NBPF10 ASS1 ACKR3 MMP2 PDGFRL MAP3K5 SMARCC2 MAF USP9Y CHGB L1CAM DCN SPRY1 TTN ACTC1 ELN RBPMS
CXCL11 DYNLL1 RNF144A ADGRF5 CALCA CCNG2 KAZN NKX2-1 CD163 CLGN ETS2 PRUNE2 TMSB15A GALNT7 DPYSL2 MLXIP TBC1D16 ST18 DOCK9 SNX1 GAPDH TNNC2 TRIO HES1 KMT5B
KIF1B LGR5 NRCAM VLDLR DDX3Y PGBD5 TSPAN4 HLA-DQA1 SYNM POGK ATP1A2 KANK1 CLDN4 GSE1 PTPRD CBX5 IRS2 REEP1 MYH11 CD9 C1QA PDLIM3 INSM1 NCAM1 PDE4DIP
CYB5R2 KCNK3 TBC1D12 S100A4 PLXNB2 CHKB TNNC1 PYGL CDKN2C PHLDA2 ARHGAP44 KDR OSR2 PLXND1 COLEC12 ATP8A1 WASF2 TIMM17B OSBPL10 CSAD CKM SLCO3A1 MPRIP NKX3-1 KANK2
DAPK1 PHACTR2 ADAM10 LRRC15 SAMD4A CHAC1 ZBTB20 MFAP4 FXYD6 COMP SIDT2 MFHAS1 CXCL13 ODC1 SYNE1 ANKRD17 CDH1 TENM3 NFASC PEG10 FLII DPM3 CXCL10 GUSBP3 AHNAK2
ANGPTL2 ATP2A2 ERMP1 RET FBLN1 CTSZ C1QB ALDH3A2 TPSAB1 RYR1 NDUFAF3 DIXDC1 COL16A1 ZDHHC11 FAM117A SCD5 TRRAP SERPINI1 SORT1 KRT7 CLDN3 TTC17 CD99 ADO NCOA2
LGR4 PAXIP1 ZNF532 GPX3 CCNA2 ADRA2A CLEC3B BICRAL RRS1 SCARB2 NVL SFTPA2 PLCXD1 MYH3 ERBB3 QPCT KLK2 EPHX2 XPO7 GNA11 EXOSC10 PLPP1 MS4A4A SLCO1B3 CDIPT

Decreased expression (250):
S100A9, DEFB1, CA2, SRGN, CXCL8, RGS4, AKAP8, S100A12, LCN2, ATP6V1D, S100A7, SERPINB2, MT1HL1, MT1G, HBB, EIF5A, MT1E, XIC, CA12, PI3, PRPF4, ANXA1, CTSG, MT1H, MT1F,
ELANE, SNCA, TCN1, WIF1, PITX3, SLC4A1, LGALS3, SERPINA1, RNASE2, MT1X, HS2ST1, MT2A, LMO2, HAL, OXA1L, KLK10, GUCY2C, NRGN, PLIN3, CDH2, CSTA, RHCG, MPO, PF4, ARG1,
DMBT1, STAT3, C1orf54, DKK1, DRC9, GJA1, KRT5, RPL36, HTRA1, CLTB, NT5E, MAL, RNF167, COPS7A, S100A8, DAXX, BCL2A1, LY6D, AOC1, CPOX, RNASE3, ALCAM, AK4, EIF2S3, NKG7,
FXYD2, SRPRB, GSTP1, GRB7, E2F2, CST7, KRT6A, BBOX1, DEFA4, MICB, CCK, SHCBP1, RASGRP1, PDZK1IP1, KLRB1, RPS17, SNHG32, FGFR3, GPR137B, SPINK5, HBD, SPRR2B, ALDH2, SP100, AZU1,
VNN2, DEFB4A, MS4A3, CCL20, FOXC1, LTB, CSRP3, NDUFB5, KCNJ15, GSTO1, LST1, MUC5AC, IL6ST, DYNLT1, ALDOB, DHRS9, MMP1, CCL5, RPS5, PPBP, ACSL4, MYO1C, SERPINB8, SLPI, UQCRH,
COMMD8, MBD1, GRAMD1C, EZR, NPHS2, PTGER3, TPM4, CLDN10, IGFBP2, SPRR1A, LRRC17, EXOSC4, ATG3, GNLY, ADH5, MDK, ERGIC2, IDH2, UBE2E3, CMPK1, CASP2, KRT14, MNDA, FCN1, UGCG,
PDCD4, KRT23, GBA3, IL1RN, DPEP1, SGK1, CAV2, MFAP3L, CNN2, EMP3, RAB29, CXCL2, LOXL1, GFUS, RBM3, ALAS2, MMD, PRTN3, STOM, SH3GLB1, CXCL1, STEAP1, EIF2S1, CAST, NMT2,
CALML4, GPX1, GDF15, LSM1, TM4SF4, LOXL2, SPRR3, UPK1B, PDZD8, SMAGP, PRG2, SLC25A5, EVI2A, RCAN1, CDK14, LMNB1, LORICRIN, MED6, CIAO3, TACSTD2, CRYBG1, COL5A2, SFXN1, UCHL1, IL1R2,
RETN, KRT6B, MICA, HMGA1, GAD1, ERGIC3, SPCS3, BTG3, MSX1, TESC, SMC1A, STK17A, S100P, ARL8B, PIP5K1A, HFE, GNG5, LAMC2, CD82, PHTF2, IFI6, CD48, ZNF410, SCGB2A2, PLEK,
FOXG1, SNAPC1, GALNT10, CASP4, FKBP10, HLA-B, NOD2, CD59, KYAT3, CORO1A, PPP1R16B, IL18RAP, CDSN, RSL1D1, BAX, GLTP, APOC2, BBLN, GNAI3, HSDL2, UMOD, NQO1, PALMD, S1PR1, SLURP1
